# BRD-K42499654_-666_HA1E_6.0_h_10.0_um

Organism: Homo sapiens
Source: Harmonizome dataset LINCS L1000 CMAP Signatures of Differentially Expressed Genes for Small Molecules
Set type: small molecule perturbation
Association: gene-small molecule associations by differential expression of gene following small molecule perturbation
Measurement: gene expression by L1000 assay

Increased expression (56):
- 1060P11.3
- A2M (alpha-2-macroglobulin)
- ASNS (asparagine synthetase (glutamine-hydrolyzing))
- BAG3 (BAG cochaperone 3)
- BTG2 (BTG anti-proliferation factor 2)
- CADM1 (cell adhesion molecule 1)
- CD52 (CD52 molecule)
- CHAC1 (ChaC glutathione specific gamma-glutamylcyclotransferase 1)
- CHI3L1 (chitinase 3 like 1)
- COL2A1 (collagen type II alpha 1 chain)
- COL3A1 (collagen type III alpha 1 chain)
- COL9A2 (collagen type IX alpha 2 chain)
- CRISP3 (cysteine rich secretory protein 3)
- DCN (decorin)
- DENND1B (DENN domain containing 1B)
- DNAJA1 (DnaJ heat shock protein family (Hsp40) member A1)
- DNAJB1 (DnaJ heat shock protein family (Hsp40) member B1)
- FTH1 (ferritin heavy chain 1)
- GCLM (glutamate-cysteine ligase modifier subunit)
- HMOX1 (heme oxygenase 1)
- HSPA1A (heat shock protein family A (Hsp70) member 1A)
- HSPA6 (heat shock protein family A (Hsp70) member 6)
- HSPE1 (heat shock protein family E (Hsp10) member 1)
- HSPH1 (heat shock protein family H (Hsp110) member 1)
- IGHD (immunoglobulin heavy constant delta)
- IGHM (immunoglobulin heavy constant mu)
- IGKC (immunoglobulin kappa constant)
- IGKV1-5 (immunoglobulin kappa variable 1-5)
- IGKV4-1 (immunoglobulin kappa variable 4-1)
- IGL (immunoglobulin lambda locus)
- IGLJ3 (immunoglobulin lambda joining 3)
- IGLV2-23 (immunoglobulin lambda variable 2-23)
- IGLV3-19 (immunoglobulin lambda variable 3-19)
- KRT15 (keratin 15)
- LGALS8 (galectin 8)
- MAOB (monoamine oxidase B)
- ME1 (malic enzyme 1)
- MFAP2 (microfibril associated protein 2)
- PAWR (pro-apoptotic WT1 regulator)
- PDGFRA (platelet derived growth factor receptor alpha)
- PLIN2 (perilipin 2)
- PMAIP1 (phorbol-12-myristate-13-acetate-induced protein 1)
- PTN (pleiotrophin)
- RARRES2 (retinoic acid receptor responder 2)
- RGCC (regulator of cell cycle)
- SCGB2A1 (secretoglobin family 2A member 1)
- SEL1L3 (SEL1L family member 3)
- SFRP4 (secreted frizzled related protein 4)
- SLC2A3 (solute carrier family 2 member 3)
- SLC7A11 (solute carrier family 7 member 11)
- TNFSF10 (TNF superfamily member 10)
- TRIB3 (tribbles pseudokinase 3)
- TXNRD1 (thioredoxin reductase 1)
- UGDH (UDP-glucose 6-dehydrogenase)
- UPP1 (uridine phosphorylase 1)
- VEGFA (vascular endothelial growth factor A)

Decreased expression (43):
CD24, FOSB, FOLR1, GATM, TFF1, SMAD3, TNC, EIF2S3, THBS1, NFKBIA, HOXA10, NTS, TBC1D9B, MARCKS, APOLD1, CSGALNACT1, IL6ST, DHRS2, ANPEP, SH3BP4, DEPTOR, TIMM9, TTC3, DEFB1, TCN1,
SACS, CLINT1, RPL36, TGFBR2, CPS1, DMD, DKK1, EREG, SPTBN1, DCK, EIF5A, MATN2, BMI1, BACE2, FGF13, ETS2, FKBP5, UGCG
